LJP006 LNCAP 3H-ZSTK-474-0.37
Homo sapiens, Enrichr library LINCS L1000 Chem Pert

Set type: genes differentially expressed after treatment with a drug or compound
Resource: https://clue.io/

Up-regulated or higher (37):
ABLIM1, ACOX2, ALDH3A2, AMIGO2, APOBEC3B, ARID5B, ATP2B1, CREG1, CX3CR1, DLK1, DOCK4, EPS8, HOOK2, IARS2, KCTD12, KDM3A, MBNL2, MLF1, MYH11, NFIB, NR3C1, PAPSS2, PDGFRA, PLAT, PLCB1,
POSTN, PRNP, PTN, RAB4A, RAMP1, RNASET2, SOX4, SRPX, SYNM, TLR4, TM4SF1, ZNF451

Down-regulated or lower (77):
- ADM (adrenomedullin)
- AK2 (adenylate kinase 2)
- AQP1 (aquaporin 1 (Colton blood group))
- AQP3 (aquaporin 3 (Gill blood group))
- ARG1 (arginase 1)
- BANK1 (B cell scaffold protein with ankyrin repeats 1)
- BASP1 (brain abundant membrane attached signal protein 1)
- BIRC3 (baculoviral IAP repeat containing 3)
- BPI (bactericidal permeability increasing protein)
- CA1 (carbonic anhydrase 1)
- CAMK2N1 (calcium/calmodulin dependent protein kinase II inhibitor 1)
- CASP10 (caspase 10)
- CCDC86 (coiled-coil domain containing 86)
- CCND1 (cyclin D1)
- CD24 (CD24 molecule)
- CEACAM6 (CEA cell adhesion molecule 6)
- CEACAM8 (CEA cell adhesion molecule 8)
- COL15A1 (collagen type XV alpha 1 chain)
- COL1A1 (collagen type I alpha 1 chain)
- CRISP3 (cysteine rich secretory protein 3)
- CTSG (cathepsin G)
- CXCL10 (C-X-C motif chemokine ligand 10)
- CXCL11 (C-X-C motif chemokine ligand 11)
- CXCL13 (C-X-C motif chemokine ligand 13)
- CXCL14 (C-X-C motif chemokine ligand 14)
- CXCL8 (C-X-C motif chemokine ligand 8)
- DDIT4 (DNA damage inducible transcript 4)
- DDX21 (DExD-box helicase 21)
- DEFA4 (defensin alpha 4)
- DHRS9 (dehydrogenase/reductase 9)
- DNAJC6 (DnaJ heat shock protein family (Hsp40) member C6)
- ELANE (elastase, neutrophil expressed)
- G0S2 (G0/G1 switch 2)
- GATA2 (GATA binding protein 2)
- GNAS (GNAS complex locus)
- GOLT1B (golgi transport 1B)
- GPRC5A (G protein-coupled receptor class C group 5 member A)
- HBB (hemoglobin subunit beta)
- HBD (hemoglobin subunit delta)
- HK2 (hexokinase 2)
- IDO1 (indoleamine 2,3-dioxygenase 1)
- IFITM1 (interferon induced transmembrane protein 1)
- IGFBP5 (insulin like growth factor binding protein 5)
- ISL1 (ISL LIM homeobox 1)
- KLK10 (kallikrein related peptidase 10)
- KRT17 (keratin 17)
- L1CAM (L1 cell adhesion molecule)
- LCN2 (lipocalin 2)
- LOX (lysyl oxidase)
- MAL (mal, T cell differentiation protein (MAL blood group))
- MAPT (microtubule associated protein tau)
- MAT2A (methionine adenosyltransferase 2A)
- MMP12 (matrix metallopeptidase 12)
- NEBL (nebulette)
- NIBAN1 (niban apoptosis regulator 1)
- PFKFB3 (6-phosphofructo-2-kinase/fructose-2,6-biphosphatase 3)
- PFKP (phosphofructokinase, platelet)
- PGAM1 (phosphoglycerate mutase 1)
- PI3 (peptidase inhibitor 3)
- PMAIP1 (phorbol-12-myristate-13-acetate-induced protein 1)
- PPIF (peptidylprolyl isomerase F)
- PSAT1 (phosphoserine aminotransferase 1)
- RND3 (Rho family GTPase 3)
- RRS1 (regulator of ribosome synthesis 1)
- RUNX3 (RUNX family transcription factor 3)
- S100A8 (S100 calcium binding protein A8)
- S100A9 (S100 calcium binding protein A9)
- SAR1A (secretion associated Ras related GTPase 1A)
- SCEL (sciellin)
- SLC39A14 (solute carrier family 39 member 14)
- SLPI (secretory leukocyte peptidase inhibitor)
- SNAP25 (synaptosome associated protein 25)
- SST (somatostatin)
- STMN2 (stathmin 2)
- SUPV3L1 (Suv3 like RNA helicase)
- TUBA4A (tubulin alpha 4a)
- WNT5A (Wnt family member 5A)
